Organism: Homo sapiens
Source: Enrichr library Disease Perturbations from GEO
Set type: genes differentially expressed in disease samples or models against controls
Resource: http://www.ncbi.nlm.nih.gov/geo/

Up-regulated or higher (353):
RPS18, FCGR3A, CSNK1D, YBX1, CX3CR1, ZAP70, PROK2, CAPZB, S100A10, GDI1, RPL17, POLR2J, CALHM2, SELENOW, TMC8, PLAC8, FLNA, VPS28, IL1R2, NMI, FMNL1, LYZ, GNG5, SNRPG, P2RX5,
GNLY, ITK, TSPAN32, RPS2, TMEM164, PPIL3, TLE5, MAP7D1, APEX1, CFL1, CTSW, DPEP2, SMIM19, UQCRFS1, WASH3P, SMIM26, LILRB3, RPL31, SPATA20, RPL24, CAP1, RAP1B, ARHGAP15, LOC652493, IMPA2,
NCF4, RPL4, GZMA, MYO1G, LILRA6, CD99, GDI2, RPL30, LGALS1, ARL4C, CST3, SRSF5, QARS, BASP1, AGTRAP, TBCB, PRF1, QPCT, CABIN1, RPS15, EIF3G, FCGR3B, NSA2, RPL35, RPLP0P6,
WASH7P, CDC42EP3, LYN, RPLP0, TRBC1, GPX4, DEFA3, ZFAS1, AKR1B1, ITGB2-AS1, NRBF2, IL2RB, RPS24, HDC, SH3GLB1, PGGHG, PPT1, KLF13, IL2RG, ABHD17A, SELPLG, TSC22D3, EIF4A1, HCK, VNN2,
OLIG1, PYCARD, MME, HCLS1, ANXA1, PET100, HNRNPAB, ITM2A, FAU, KLRC1, MID1IP1, DOK2, LOC100131564, GZMH, UBL5, TARP, CLC, MT-ATP6, CLIC1, DDX39B, SYNGR2, TYROBP, ATP6V0C, TUBA1C, CD79A,
TRDV3, S100A12, CCNDBP1, CD3E, ANXA2, DPYSL2, H3-3B, RPS7, RAC2, RPL27, HLA-E, RPL9, FTH1, CORO1A, ECHS1, NOSIP, RPL36AL, CIRBP, PTPRCAP, RUNX3, NFE2, MATK, IL13RA1, EVL, UGP2,
STAT6, ACSL1, ACTN4, PPIA, DUSP1, PSMB3, MTCH1, OSTF1, GNB2, GZMB, PKM, ENO1, CD74, CD48, ZFP36, RPL5, KLF6, HLA-DRB3, NME4, ZNG1A, FCHO1, SLC27A3, RBMS1, IGK, ICAM2,
RPS20, RPL23, ATP5PB, NDUFB10, MAP1LC3B, MT-ND2, LCK, R3HDM4, DDOST, HMOX1, POLR1D, TRGC2, SLC25A6, IRF2BPL, NFKBIA, NCR3, XCL1, HNRNPA1P10, ADGRG1, NOP10, PCBP1, COMMD6, TLR2, ID2, DENND2D,
FFAR2, SASH3, TLR1, JUND, LOC100505937, RPL22, MYD88, NACA, DDIT4, PSMA6, RPL3, EFHD2, ARHGDIB, ACADVL, RPS5, WASH2P, DBI, ARPC1B, FCN1, CD81, RNF13, GZMM, CCL4, TMEM50A, RPS26,
RPL8, NAPSB, CRIP1, ID2B, FCMR, DARS1, UBA52, HSD17B11, HCST, RPS13, PABPC1, IGHG2, PACSIN2, CD63, RPL19, MAD1L1, JTB, SMAP2, RPS16, HMGN3, NIBAN1, CSTA, NKG7, PTPRC, ADM,
PNRC1, TMSB10, COX4I1, FBL, DYNLL1, TBC1D10C, RPL36A, PFN1, LRCH4, TUBA1B, AIF1, KLRB1, PFDN5, RPS8, KLRK1, SH3BGRL3, STING1, B4GALT5, HLA-A, CD3D, FAM50A, RPL14, CTBP1, MPPE1, MALAT1,
IL7R, RAC1, RNASE2, MXD1, TBX21, RPL36, DEF6, HLA-DMA, CD3G, CEBPB, FOLR3, KLRF1, STX10, RPL34, HCAR3, UCP2, S100A9, VPS51, DCAF6, FKBP5, ZFAND2B, EIF3D, RPS17, SPON2, FRAT1,
PTPN6, PABPC3, NDUFS2, CD247, ATP5MK, KLRD1, RPL23A, CCL5, SIGIRR, G6PD, MT-CO2, F8A1, REX1BD, SLC25A3, CCND3, GLRX, SYTL1, LOC100509703, CEBPD, EIF3K, ZYX, GYPC, NQO2, ZWINT, LMO2,
RASGRP2, NDUFA12, CNN2, EIF3E, IFI30, NAGK, LDHA, HGS, HLA-DQB1, RPL12, EMP3, TNFRSF1A, ATP6V0D1, CXXC5, XCL2, CD37, MMP25, FGFBP2, MS4A7, CD300A, WASF2, TMEM230, LSP1, COX6C, AKR1C3,
C11orf21, CCR7, RPL6

Down-regulated or lower (247):
P2RX1, APMAP, SERPINA1, HLA-DQA1, GBP2, EEF1A1, IGLV2-23, CCR3, PSME2, CYAT1, FGR, EEF1A1P9, OAZ1, SAT1, CDIPT, CRLF3, JCHAIN, CFP, YWHAZ, CYTIP, LTA4H, RPL39, TAGLN2, SHKBP1, PLAUR,
PRPF8, HLA-DRB5, TMEM176B, CD14, RPS3, MYL12A, CD93, GLIPR2, VPREB3, IER2, PPBP, NLRC5, RPS9, MT-CO1, STAT1, CMTM2, BTN3A2, CHST15, IGF2R, IRF1, ERH, ATP6V0E1, TRANK1, FCGR1CP, ARHGAP45,
LGALS2, MX1, SULF2, TREML2, TNFAIP2, HSPA6, NOTCH2, IQSEC1, PSAP, NUAK2, SEMA4D, ATP5F1E, MT2A, PARP9, IL18RAP, S100A4, PTTG1IP, TMEM176A, RAB31, POLB, HLA-DRA, HBA1, PTAFR, P2RY13, CXCR4,
RNASEK, HBB, CA2, RALB, CPPED1, CEACAM4, IFIT3, RPS29, MX2, SERINC1, LY86, ADGRE3, STAT2, LBR, MSN, H2AC6, RFLNB, NPC2, RASSF2, NBPF14, MYO1F, CCNI, IGLL3P, CD8A, WARS1,
ISG20, CTDSP2, H3C10, TUBB1, ZNFX1, NCF1, RPL38, SLC67A1, ADAR, TREM1, FPR1, HLA-DRB1, H2BC5, ALOX5AP, PILRA, HLA-DRB4, SCO2, MSRB1, H2BC12, RGS18, LYSMD2, VCAN, IFITM1, HLA-B, NCOA4,
UBE2L6, IGKC, LITAF, RPL27A, SETD1B, RPS11, CYP4F3, PSMB8, RNF149, SORL1, FTL, OPHN1, PECAM1, C16orf54, IFNGR2, RPL13AP6, NAAA, TCL1A, LOC728825, MGAM, IGLV2-11, HLA-DPA1, MAP3K7CL, SIGLEC5, MYOM2,
BCAP31, BCL6, GRN, CFD, GLUL, MCEMP1, TAP1, LINC01000, IFITM2, BTG1, PSMB9, CDA, RPL11, PGAM1, MEGF9, C5AR1, SIGLEC10, NFKB1, GBP5, HMGN2, TMEM123, LINC01002, PSME1, HLA-C, NRGN,
RBM4, JARID2, ATP6V1B2, TRAC, DYSF, SMDT1, IFITM3, IGL, ATG2A, NDUFS5, MNDA, ADGRG3, RGL4, HVCN1, MYL6, RGS2, HLA-J, MPEG1, EEF1B2, PLBD1, LST1, NCF2, HLA-DMB, IRF9, TRBV27,
AMPD2, CD55, MIR4435-2HG, SQOR, CXCL16, MMP9, TNFRSF1B, TALDO1, SPARC, MARCKSL1, PRDX6, FGL2, C1orf162, SLA, MT-ND3, GIMAP4, LASP1, APOBEC3A, RPS4X, GLT1D1, LILRA3, RPS25, GTF2IP1, HLA-F, NADK,
MYCBP2, PTGDS, NOD2, WDR82, BEX3, ZNF185, HIF1A, PF4, HLA-G, TMEM71, CD52, SOD2, TM2D3, CPNE1, PRKAR1A, HSPA1A, NBPF15, NCF1C, GIMAP7, TMSB4X, B2M, SLC45A4

Set: autism spectrum disorder DOID-0060041 human GSE25507 sample 1024
Study: GSE25507
